# ADORA2B knockdown 96h HT29

Organism: Homo sapiens
Source: Enrichr library L1000 Kinase and GPCR Perturbations
Set type: genes differentially expressed after knockdown, knockout, mutation or overexpression of the named gene
Resource: https://clue.io/

Up-regulated or higher (300):
ADAM22 ADAM5 ADD1 AGO1 ANKRD13C-DT ANKRD7 ARL4D ATG12 ATP12A ATP6V0A1 ATXN7L1 AVEN AVIL BIRC2 BRSK2 BTN2A3P BTRC BUD31 C16orf95 CAPN11 CAPRIN2 CCDC33 CD68 CDC42EP1 CDH20
CDKN1A CDKN2D CDS1 CEP164 CFAP44 CHST11 CIB1 CLCN7 CMKLR2 CNOT4 CNOT8 CNTN5 COA4 COLGALT2 CPLX2 CRACDL CREM CRIPT CROCCP3 CRX CRYBB1 CSAD CSTF2 CT62 CTDSPL
CXCL14 CXCL5 CYP2F1 DBF4 DCAF13 DDR1-DT DELEC1 DIAPH2-AS1 DKFZP434C153 DNAJC16 DOHH DOK5 DRICH1 DTNB DUSP21 EGR4 EIF4EBP1 EPHB2 ERF ETV2 F3 FAM168A FAM193A FAM224A FAM53B
FETUB FIP1L1 FLI1 FLJ11292 FN1 FOXC1 FOXN1 FZD5 GAB1 GABRD GARNL3 GK3 GLB1L GLRA1 GPATCH3 GRIK1 GSG1 GTF2F2 GUCY1A2 GUK1 GYPE H2AC13 H2AC15 HABP4 HARS2
HDAC2 HDGFL3 HECTD4 HK2 HMGXB4 HNRNPA0 HNRNPH1 HOMER2 HOXD12 HOXD9 HSD3B2 HYAL4 IFNA1 IFNA14 IGH IGLV1-40 IGSF1 IGSF9B IKZF5 IL5RA INPP4A INPP4B JMJD6 JTB KAZALD1
KCNC3 KCNE2 KIF1C KLF5 KLRC3 KPNA1 KRT84 LAG3 LCOR LIMS2 LINC01963 LIPG LOC100272228 LPAL2 LPAR4 LPCAT1 LRIT1 LRP12 LRP8 LRRC1 LSM5 LY9 LZTS1 MAGEC1 MAMLD1
MAP1LC3C MAPRE3 MAPT MAVS METTL8 MTSS2 MYO3A NABP1 NDUFAF5 NECTIN1 NIP7 NLRX1 NOL12 NOX3 NPHP4 NR2E3 NR5A1 NSUN6 NSUN7 OAZ3 OGT OR10H2 OR2F1 OR2J3 OR7A17
P4HA1 P4HA2 PAICS PCDHB17P PDCD1 PDPN PHF20L1 PIK3R4 PKD1P1 PKD2L2 PKNOX1 PLCE1 PLEKHS1 PLXNB3 PNLIPRP2 PNN POU4F3 POU6F1 PPIE PRDM1 PRELID3B PRIM2 PRKAB2 PRKD1 PRSS3
PSPH PTGFR PYHIN1 QSER1 RAB31 RAB9BP1 RABIF RAG1 RASAL2 RASSF9 RBM4 RBM48 REEP2 RFC1 RND2 RNF17 RPAP1 RPRD1A RPS26 RTEL1 SDHB SEC24D SERPINB4 SETBP1 SLC1A1
SLC25A17 SLC25A42 SLC35A5 SLC39A6 SLC5A12 SLC9A7 SLITRK2 SMARCA4 SNCG SNHG20 SPATA6 SRRM2 STAMBP STEEP1 STK26 STUM STX2 SUGP2 SUMO1 TAF1A TAOK2 TAS2R13 TAS2R14 TBC1D22B TBX1
TCL6 TESPA1 TEX13A TFE3 TGFA TGFB1I1 TIMELESS TJP1 TLL2 TMEM184C TMEM59L TMLHE TNIK TNNT2 TOMM20 TPRA1 TRBC2 TREH TRGV5 TRIT1 TRMO TSBP1 TSPAN1 TTC3 TUFT1
UBE2L3 UNC13A UNC5B USP24 USP49 VN1R1 VPS4A VSTM4 YAF2 YARS1 YIPF1 ZBED4 ZCCHC10 ZCCHC14 ZFAND3 ZFY ZMAT4 ZMYND8 ZNF22 ZNF227 ZNF44 ZNF471 ZNF667 ZNF675 ZNF711

Down-regulated or lower (300):
RPL7A, FAM32A, SYT2, RBPJL, MZT2A, DDB1, GPR27, DDX21, MOGAT2, SLC6A2, KCNC1, SMO, FOXE3, ADRB1, MAP2K7, GSTZ1, ALOX12P2, IFNAR1, CD4, CLSTN3, ATF5, PSMC1, COLEC10, BET1L, NDST1,
TTC22, PRRX2, NIPSNAP2, POLE, ARHGDIA, GSTT2, TM4SF5, CYP3A4, ODAD2, CACNA1H, NFRKB, SUPT16H, TFAP4, ERO1A, IRS4, RSPH6A, VPS37A, PCDHA5, RNPS1, CNP, FUBP1, RNH1, SPTLC2, GPR31, NLK,
DSCC1, CAPN10, DPEP2, EFR3A, MRNIP, RWDD2A, ABHD18, DNAJC17, RPL27, GLRA2, UPK3B, MINPP1, RALGAPA1, SLC10A1, SLC5A7, MTARC1, RB1, CBX2, COL4A1, PAPOLA, RELB, RFWD3, KLHL24, HTR1D, ERCC2,
S1PR1, RPL24, CYFIP1, FSTL4, PRPSAP2, TAF6L, PTPN6, ZNF652, BCAM, ADH6, MYO1A, GRK3, ARHGAP45, TMSB4Y, CYB561, WNT11, ST3GAL5, HCG4, PHTF2, STK32B, MRM1, MLH1, BUB3, HARS1, FEZF2,
NLRP2, CCNT2, NUP98, CHEK1, SRSF3, PDE6A, PKDREJ, PACS1, CCNC, EFR3B, PITX3, CD2AP, IAPP, HOXC8, CUL5, BAGE, APPBP2, UBE2C, NSL1, PSG9, AVPR1A, LBR, AFF4, VEGFC, METRN,
FIS1, AFDN, BIN2, NAT10, TSEN34, ANXA5, TRIP11, PRR34, CBFA2T2, ACIN1, C19orf53, NKX2-5, NYNRIN, MYCBP2, LIN28A, ZNF8, DDX1, KSR1, PRKCG, CSF3, HHLA1, CBFA2T3, SLCO1B1, MMP25, SOX2,
CPA3, RAD54B, GNAT1, GHRHR, BTBD2, GAPDH, SLC6A3, FPGS, MTUS1, TRPA1, SPIN2A, GINS1, FZR1, CNGB3, BICD2, SELENOT, NHLH2, DUSP14, KIAA0586, ANKFY1, TUB, ODZ3, RASA3, RGS6, CDC25A,
SLIT3, GRM4, CAT, ARMCX4, RENBP, MOCS1, BCL7A, AGGF1, ALOX5, BLCAP, NIT1, PLCB2, CCN1, ITPR2, MSH6, TWF2, ECE1, TRIM27, HACD3, ERCC3, GPR63, PDAP1, CSF1R, GRAP2, C1QA,
ENPP4, ERN1, STK11, SEC61B, SLC25A44, CYB5R2, VWA7, NAT1, DEAF1, MTOR, WDR12, TFEC, HFE, SLC13A2, TASOR2, ASPM, AGAP2, SLC25A1, MIA2, FASTK, FBXL18, GPR3, TRPC4AP, XRCC3, KCNC4,
UBXN4, CREB1, PATZ1, API5, MAPK11, SMPDL3B, TOR1AIP1, PCDHB1, NCOA2, CXCL11, POU5F1P3, FTL, SHPK, REG1CP, TEX13B, HYI, CABIN1, CLTC, ATRAID, PGRMC2, OSTM1, WIZ, ZNF287, AKAP17A, SLC22A4,
BRF1, PTCD2, DAGLA, LOC389906, ARHGEF15, DDX51, COG4, GSTCD, SLC6A4, CLN6, HCG9, KIAA0509, HADHA, GATA3, RPS10, MLC1, NUP54, SHMT1, RRAGD, SLC19A1, ABTB2, ELK1, DNASE1L2, NRF1, HMGB3P1,
ABCC1, RAN, CRHR2, MPC2, DPY19L4, SARDH, AP3M2, ZNF614, FBXO21, ST6GALNAC2, TAL1, GIPR, CTNNA3, SLC25A36, PLA2G6, SMARCE1, TBCA, GABARAPL3, PLAC4, MLXIPL, LAMA5, SPINT2, ASPSCR1, RPL30, HADH
